Gene set: Perturb_677_KO_SLC15A4_SRP212091
Species: Homo sapiens
Database: Harmonizome dataset PerturbAtlas Signatures of Differentially Expressed Genes for Gene Perturbations
Description: KO perturbation targeting SLC15A4 in acute myeloid leukemia cell THP-1 (TLR9-overexpression) cell line (Study accession: SRP212091) (PerturbAtlas)
Set type: gene perturbation
Association: gene-gene perturbation associations by differential expression of gene A following perturbation of gene B
Measurement: gene expression by RNA-seq

Increased expression (13):
NME7, MRNIP, CSNK1D, TAF5, MRPL37, LMTK1, TRPA1, KIF1B, NOC2L, CTBP2, MCM9, BBIP1, STK11

Decreased expression (37):
- C1orf74 (chromosome 1 open reading frame 74)
- TAF1C (TATA-box binding protein associated factor, RNA polymerase I subunit C)
- PARP9 (poly(ADP-ribose) polymerase family member 9)
- HPS4 (HPS4 biogenesis of lysosomal organelles complex 3 subunit 2)
- TCP1 (t-complex 1)
- ATP6V1C2 (ATPase H+ transporting V1 subunit C2)
- ANKS1B (ankyrin repeat and sterile alpha motif domain containing 1B)
- CCNA2 (cyclin A2)
- FXYD6 (FXYD domain containing ion transport regulator 6)
- CAPN12 (calpain 12)
- IFI6 (interferon alpha inducible protein 6)
- GFM2 (GTP dependent ribosome recycling factor mitochondrial GFM2)
- FKBP15 (FKBP prolyl isomerase family member 15)
- TAP1 (transporter 1, ATP binding cassette subfamily B member)
- ARG2 (arginase 2)
- CMTM7 (CKLF like MARVEL transmembrane domain containing 7)
- WDR86 (WD repeat domain 86)
- PRICKLE3 (prickle planar cell polarity protein 3)
- IL16 (interleukin 16)
- VRK2 (VRK serine/threonine kinase 2)
- ANGPTL6 (angiopoietin like 6)
- SPATA21 (spermatogenesis associated 21)
- ACOT13 (acyl-CoA thioesterase 13)
- PAQR3 (progestin and adipoQ receptor family member 3)
- ADGRL1 (adhesion G protein-coupled receptor L1)
- TFB1M (transcription factor B1, mitochondrial)
- RMC1 (regulator of MON1-CCZ1)
- NKIRAS1 (NFKB inhibitor interacting Ras like 1)
- POLR3H (RNA polymerase III subunit H)
- ZNF740 (zinc finger protein 740)
- ZNF276 (zinc finger protein 276)
- DDTL (D-dopachrome tautomerase like)
- GDF9 (growth differentiation factor 9)
- TMTC3 (transmembrane O-mannosyltransferase targeting cadherins 3)
- LTO1 (LTO1 maturation factor of ABCE1)
- ACO1 (aconitase 1)
- ACSS3 (acyl-CoA synthetase short chain family member 3)
